Organism: Homo sapiens
Source: Harmonizome dataset LINCS L1000 CMAP Signatures of Differentially Expressed Genes for Small Molecules
Set type: small molecule perturbation
Association: gene-small molecule associations by differential expression of gene following small molecule perturbation
Measurement: gene expression by L1000 assay

Increased expression (59):
- 1060P11.3
- ABHD4 (abhydrolase domain containing 4, N-acyl phospholipase B)
- ACSF2 (acyl-CoA synthetase family member 2)
- AKR1B1 (aldo-keto reductase family 1 member B)
- AKR1C1 (aldo-keto reductase family 1 member C1)
- AKR1C2 (aldo-keto reductase family 1 member C2)
- ANKRD36B (ankyrin repeat domain 36B)
- ARID5B (AT-rich interaction domain 5B)
- ARMCX2 (armadillo repeat containing X-linked 2)
- ASS1 (argininosuccinate synthase 1)
- C14orf132 (chromosome 14 open reading frame 132)
- CA4 (carbonic anhydrase 4)
- CBS (cystathionine beta-synthase)
- CCNG2 (cyclin G2)
- CD81 (CD81 molecule)
- CELF2 (CUGBP Elav-like family member 2)
- CHRDL1 (chordin like 1)
- CLDN8 (claudin 8)
- CLU (clusterin)
- CRYAB (crystallin alpha B)
- EEIG1 (estrogen-induced osteoclastogenesis regulator 1)
- EFHD1 (EF-hand domain family member D1)
- ERBB2 (erb-b2 receptor tyrosine kinase 2)
- FEZ1 (fasciculation and elongation protein zeta 1)
- GADD45B (growth arrest and DNA damage inducible beta)
- GLUL (glutamate-ammonia ligase)
- GPER1 (G protein-coupled estrogen receptor 1)
- GPM6B (glycoprotein M6B)
- GPNMB (glycoprotein nmb)
- HMOX1 (heme oxygenase 1)
- HSPA2 (heat shock protein family A (Hsp70) member 2)
- ID2 (inhibitor of DNA binding 2)
- IRS2 (insulin receptor substrate 2)
- KLF4 (KLF transcription factor 4)
- KLHDC2 (kelch domain containing 2)
- KRT7 (keratin 7)
- LBH (LBH regulator of Wnt signaling pathway)
- LEFTY1 (left-right determination factor 1)
- LITAF (lipopolysaccharide induced TNF factor)
- LSS (lanosterol synthase)
- MGLL (monoglyceride lipase)
- MVP (major vault protein)
- NCOA2 (nuclear receptor coactivator 2)
- NEFH (neurofilament heavy chain)
- NUPR1 (nuclear protein 1, transcriptional regulator)
- OPTN (optineurin)
- OXTR (oxytocin receptor)
- PADI2 (peptidyl arginine deiminase 2)
- PDCD4 (programmed cell death 4)
- PHGDH (phosphoglycerate dehydrogenase)
- PLAGL1 (PLAG1 like zinc finger 1)
- PNMA8A (PNMA family member 8A)
- QPRT (quinolinate phosphoribosyltransferase)
- SCD (stearoyl-CoA desaturase)
- SH3BGRL (SH3 domain binding glutamate rich protein like)
- TGFBR3 (transforming growth factor beta receptor 3)
- TSPYL5 (TSPY like 5)
- VIPR1 (vasoactive intestinal peptide receptor 1)
- XYLT1 (xylosyltransferase 1)

Decreased expression (100):
SERPINE1 COL5A1 CALR LPAR6 PHLDA2 RRM2 SPRED2 DUSP5 ZEB1 HBEGF CCL20 AREG DKK1 ITGA6 BZW1 MCL1 ENC1 DUSP6 GLIPR1 ELANE MRPL42 LIF TNC SFN HAPLN1
FN1 HES1 STK17A SLC2A3 FAT1 TGFBI EGR3 RRP15 ERG HSPA5 AKAP12 NNMT PLOD2 TNFRSF12A ICAM1 PNO1 MYCBP SLC16A3 CEACAM1 PSMA6 MMP9 SOX4 DUSP2 ODC1 CD200
MANF LAMB1 EIF2S1 CALU IGHM COL6A2 TNFRSF21 MCFD2 KRT18 EGR1 GAL COL1A2 IER3 SPRY4 CXCL11 TFPI PPFIBP1 RGS5 EPHA2 GLRX YRDC FAM3C ADM ABCE1 STEAP1
CFI S100A2 HACD3 KLK10 COL3A1 CDC42 MAFF SERPINB1 SERPINE2 PHLDA1 RPN2 GASK1B TM4SF1 PECAM1 CD58 SPRY1 ELK3 SPINK1 INPP1 LAMC1 ECM1 FOSL1 CXCR4 MLLT11 RGCC

Gene set: BRD-A87137733_GSK-690693_HEPG2_24_h_10_um
